Organism: Homo sapiens
Source: Enrichr library RNAseq Automatic GEO Signatures Human
Set type: genes differentially expressed between conditions of a GEO RNA-seq study

Up-regulated or higher (250):
PI4K2A, ZBTB34, BLTP1, DHX16, GCDH, BCORL1, UNC45A, STX1A, KLHL24, CSRNP2, RIC1, PHF20L1, RANBP10, VAMP1, TBC1D2, ZNF778, ABHD2, NEU1, CALCOCO1, RAD9A, VCL, UBXN7, ATG2A, ALAS1, FGFR1OP2,
DOP1A, MKNK2, INPP4A, PCSK7, FANCM, RAB11FIP1, C4orf33, PLEKHA8, OGA, PER1, MXD1, ATXN1L, BMF, SLC45A4, FAM53C, MAP2K3, MPP1, TMEM115, STIMATE, ACAD8, TNFRSF10B, CRAMP1, SGTB, SDE2, KCTD5,
SPTY2D1, TPRG1L, ANKRD42, POLB, IFFO1, CH17-472G23.4, ABCF3, HDAC3, AHDC1, RMDN3, PLEKHM1P1, CEP131, PPP1R12B, STX12, NECAP1, HELB, DHRS11, SYVN1, IRGQ, CYLD, NBPF14, HEATR5A, SAMD4B, PTTG1IP, CCNG2,
ZSWIM8, CLEC16A, SP110, GSDMB, PLXNA3, ELMO2, GPATCH11, ATG2B, ANKRD13A, TSEN54, PASK, NCKAP5L, FBXL18, OSBPL7, CYB5R1, GOLGB1, MICALL2, MIGA2, ZGRF1, NR6A1, CBL, HCN3, BCL6, IFRD1, TMEM170B,
ZNF791, SAMD9L, KMT2A, ESS2, KDM4B, CDCA2, SLC25A29, PDPK1, FBXW7, NBPF1, RAB3D, BAZ2A, TTC21A, WDR91, TYW1B, LIMA1, KIF3B, NIPAL3, SAMTOR, RBBP5, UBE2H, ZNF324, GBA2, DMXL1, FBXL20,
AGFG2, PLEKHO2, PTGER4, SRGAP2, PAG1, ARID5B, RPS6KC1, HK1, EXOC8, SLU7, DYRK3, ZFTRAF1, NFAT5, USP53, HYCC2, APAF1, SAP130, NFRKB, SWAP70, SLC25A44, USP35, STK38, SNN, FHIP1B, MEGF9,
ARID4B, IFFO2, GTF3C1, NOP9, ARFGAP1, FARP2, HSPA1B, WDFY2, SCUBE3, TRIM38, THEMIS2, PPFIA1, HERC1, CPEB4, UFD1, USP38, TBC1D10A, TM2D2, FBXO33, PLA2G15, ACSL1, CTR9, WDR7, PEX1, FBXW11,
RNF31, RLF, NXF1, ASB6, BNIP3L, ATOSB, SECISBP2L, ABHD17A, TTBK2, ATP6V0A1, MPZL1, ZER1, RTF1, CROCCP2, STK4, DCUN1D3, MAP3K3, ZNF654, F11R, SYNJ1, OSBPL2, TMEM127, CYTH1, MTF1, PIGQ,
TOGARAM1, ARID3B, PLCB3, ATP6V1B2, TUFT1, RAB8B, CBLB, PTPN1, WDR47, MTHFR, RALGAPA2, CDC42EP3, MCTP2, MKNK1, PLEKHM1, STAT2, CHMP1B, GDAP2, RUBCN, TRIM52, CYTH4, SLC31A1, TOM1L2, EPG5, STX3,
ARID4A, GAPVD1, WDR26, TMF1, WDR19, CCS, IDH1, RASSF4, SLC2A3, LIMK2, STARD9, PIK3C3, TMOD2, PIK3C2A, PGM2L1, ATOSA, STK17B, SLC38A12, SH3BP5L, TOR1AIP2, SESN3, ATP6V1A, ETV3, IER5, SLC23A2

Down-regulated or lower (250):
ADAMTS1, ADNP, AHRR, AHSA2P, AKAP8, AKT1S1, ALG13, ANKLE1, ANKMY1, ANKRD18DP, ARHGEF2, ARID1A, ARMC5, ARMC6, ASXL1, ATF7IP, ATXN7L2, BCL2, BCL7A, BCLAF1, BCOR, BDH1, BEND3, BHLHE22, BPTF,
BRD1, BRD2, C11orf21, C16orf54, CAD, CARD8, CARD9, CASD1, CCDC137, CCND1, CCNJ, CDC7, CEBPE, CEBPG, CEP152, CERKL, CHTOP, CLK4, COIL, COLGALT2, CORO1B, CTB-133G6.1, CTCF, CTPS1, CYBRD1,
DDX17, DDX6, DIPK2A, DIS3L, DOK3, DUS3L, E2F3, ECPAS, EIF5, ELK4, ENOSF1, ENTR1, EPC1, EPC2, FAM217B, FUT4, FUT7, GAPT, GEMIN4, GFI1, GINS3, GMEB1, GMEB2, GOLGA8N, GRAMD1B,
GTF2I, HHEX, HMGXB4, HNRNPH1, HPDL, HSH2D, IBA57, IGF2BP1, IKZF1, IKZF2, ING5, INO80, INO80D, IRF2BP2, ITFG2, ITGA4, ITGAL, JADE1, JADE2, JAG1, JRK, KANK1, KAT6B, KAT7, KBTBD11,
KBTBD2, KCNH2, KCTD15, KEAP1, KLHL42, KMT5B, KPNB1, LAIR1, LIG3, LINGO3, LPL, LPO, LRP8, LSM11, LYL1, MARCHF1, MCM9, MDM4, MEPCE, MGA, MGAT3, MSL1, MYB, MYC, MYO19,
NCOA5, NCR3LG1, NELFCD, NETO2, NFIC, NGLY1, NR2F2, NRDE2, NRROS, NSD1, NSUN4, NUP62, OGT, OTUD4, P2RY2, PARP8, PATZ1, PHF14, PHF19, PHIP, PLD6, PLXND1, PNISR, POGK, POLM,
POLR3H, POMK, PPAN, PPARGC1B, PPIF, PPRC1, PRAM1, PRDM10, PRDM15, PRMT3, PTGR3, PTPN7, PUM2, QSER1, RASGRP2, RASSF1, RASSF2, RBM39, RGS19, RIPK1, RLIM, RNF207, RNF44, RP11-2C24.9, RSRC2,
RUNX1, RUNX2, S1PR4, SARS2, SCAF8, SENP6, SETDB1, SETDB2, SFMBT1, SINHCAF, SLC19A1, SLC29A2, SLC3A2, SLC43A3, SLC7A1, SLTM, SMG9, SNX5, SP3, SPN, SPRY2, SREK1, SRSF6, STAMBPL1, STXBP5,
TADA2A, TANGO6, TARBP1, TENT5A, TERT, TET3, TFAP4, TGIF1, TMPO, TNFRSF8, TOE1, TRIB3, TRIM27, TRIM65, TRPM2, UBTF, UCK2, UNC5A, UNK, URGCP, USP31, VILL, WDR4, WDR43, WT1,
XPOT, ZBTB1, ZBTB14, ZCCHC3, ZFP36L2, ZFP91, ZFX, ZMYND8, ZNF121, ZNF236, ZNF24, ZNF33A, ZNF33B, ZNF367, ZNF407, ZNF41, ZNF507, ZNF518A, ZNF644, ZNF692, ZNF700, ZNF736, ZNF783, ZNF84, ZZZ3

Set: Hdac Result Alteration Bodies GSE159620 2
Study: GSE159620
